Organism: Homo sapiens
Source: Harmonizome dataset GEO Signatures of Differentially Expressed Genes for Viral Infections
Set type: virus perturbation
Association: gene-virus associations by differential expression of gene following viral infection
Measurement: gene expression by microarray

Increased expression (300):
CD63, TMEM127, AKAP13, DKK2, MAPT, CTNNA1, SLC29A3, STARD8, CBLB, NMNAT2, FRMD8, SPATA6, SPRED2, ARHGAP45, NHERF1, GRK5, ADAMTS4, TIMP1, GIT2, IL13RA2, GHITM, CDIPT, DGKD, PIM2, PPP2R1B,
DHX32, RAB22A, NPL, JMJD1C, ARL8B, CDK17, ARHGEF12, MRTFB, ANO10, UBE4B, IDH1, ANKS6, ANKRD40, UBE2J1, CDC14A, RCSD1, ITGB1, AGAP3, JARID2, MAU2, SETDB2, ETS2, RIC8B, DCLK2, RAB21,
EIF4G2, RASGRP3, NALF2, PPM1L, RBKS, ELOA, ETS1, TSNAX, ZNF710, RFX3, PPARA, HBA1, ZNF19, ATXN3, RGS20, RNF103, OTP, PTPRG, SNX9, TMEM161A, PLEKHA1, E2F3, TTC14, WDR55, ARHGAP27,
GUK1, COMMD5, YOD1, CEP68, GAK, FCHSD2, SLC12A6, PNPLA8, SNRNP48, XYLT1, KLF9, MPRIP, EBPL, GULP1, GSN, UBE2D3, ATP6V0A1, UBE2E1, BAIAP3, PIK3R4, ARPC1B, GIPC3, POU2F1, CASP9, HMGCLL1,
ZNF252P, CFAP70, TBC1D22A, GPR4, ETV3, OSBPL10, MYO1D, RNF20, NAGA, SIAH1, KRABD5, TEP1, HSBP1, TM4SF1, MYLK2, PLVAP, UBN1, AGGF1, MGST2, ZC3H11A, MYLK, KLF3, UBR2, LIMD1, ALG2,
UBE3B, DYNLT3, RRAGD, CMTM7, GTPBP3, TRAM1L1, CCK, SLC23A2, TRNP1, DENND2B, CNOT6L, FRAT2, SLC22A4, RETREG2, FAM117B, DCT, SH3BP5L, HINT2, GDF11, BCAP31, MAP6D1, CDYL2, TCF4, SH3PXD2A, SYNE3,
OLFML1, SYCP2, CSF1R, RCBTB1, TBX3, TIRAP, TMEM182, NHS, UNC13A, EIF1AD, ST8SIA4, PPP3CC, MAP2K1, GTF2A1, KIAA1217, UBE2W, CAPN3, PANX2, TCP11L2, VN1R4, CBX6, GBP7, TBC1D1, JAK1, RPH3A,
CDK2AP1, PPP1R18, RBM11, CCPG1, NEK1, SNRK, OTUD7A, MACF1, RAB39B, MPV17L, PI3, BTBD3, NR4A3, PLCL2, PRDM1, GNAL, MSI2, ALDH5A1, ACSL5, ARL11, DIP2B, ZMPSTE24, VGLL4, ERBIN, AGBL3,
LRRC8A, BRWD1, STK10, C1orf56, LOC100506114, DNAJA2, SMARCA2, MPG, UBA6, ATG13, CDC42SE1, ZNF611, FZD4, MFAP3, CXCL16, TMEM53, MPZL1, WASHC2A, BMERB1, RBM18, LAMA4, KCNQ5, RO60, NBR1, CALCRL,
SNTN, LIX1L, MAGI1, PIP4K2B, NDFIP2, YIPF1, SERINC3, EFCAB13, LOC440602, IFNAR2, FAM167B, GATAD2A, PDE8A, ZBTB46, MFSD6, ARHGAP1, SLC68A1, MTCH1, DAZL, APOL6, GDPD1, MAP1LC3B, PRKAR1A, TPM3, TEX26-AS1,
SLC24A1, HDAC5, UBC, CPNE2, CIB1, MACROD2-AS1, PAH, GLRA3, HDAC9, WWTR1, SRD5A3, CCDC62, PLEKHO1, SNX29, SNX13, TAF1, SVOPL, TRPM7, SH3PXD2B, LOC100506497, HECA, TPT1, C3, SLC27A3, ATP2C1,
SVIL, STIM2, CPM, ABCC10, ROCK1, MATR3, GPRIN3, ARRDC1, CCDC32, ELK1, HMGXB3, CYB5R1, ATP6V0B, EHD3, RGL1, IFNAR1, ATP11A, CHCHD7, AGTRAP, CHD6, DCAF1, SEMA3F, RNF122, FCHO2, SNCB

Decreased expression (300):
TAL1, ARPP21, CCDC14, CS, CHST6, MAP3K1, BTF3, DENND5B, STMN1, F11, NALCN, SNX5, ANKRD44, RPL3, DCC, CBR3, TSFM, SOX1, RBMX, NLN, SNX11, SPATS2, DIAPH3, TLE1, POLR3A,
ACTG1, MTA3, MRPS27, SUMO3, YTHDF1, FOXL1, LRIG1, RPS2, PATZ1, ENY2, TMEM119, ATP1A4, KDM4D, SUB1, TUBA1A, CHN1, PLN, PLEKHG4, LMCD1, SLC7A3, TMX3, CFAP157, NDUFA10, TMEM237, OR10D1P,
CADM2, ACTN2, SETMAR, ZNF133, DIP2A, GPSM1, CELF2, PFDN1, EHF, SNUPN, OXCT1, BTG3, SEPTIN6, PFKP, HP1BP3, MAOA, TENT4A, RPL10, ULK4, FARP1, TENM3, BEND7, UBE2I, KHDC1, ALOX5,
KIAA0408, EEF1A1, FANCA, LHFPL5, TINAG, RIMS1, PITPNB, SYTL5, PARD3, DRAP1, CHN2, MDC1, DVL2, BAHCC1, DKFZP564C152, ACAD9, AAMDC, HNRNPA3P1, PCDH11Y, GNA11, ANXA2P3, HDHD2, OAZ1, DAXX, TMEM214,
TUBB2A, TTC7A, TRIP10, ZNF519, NACA, NUDT1, LOC100652770, PID1, BRD3, OR13C4, NSD2, FOXP1, BPNT2, SRCAP, RPLP0, TOR2A, TMEM245, ATP5PO, CBY1, CASP7, CEP70, SARNP, CDK14, RNF121, ARHGAP22,
CCNY, ENAH, C6orf58, NCOA7, TUBB4B, LGTN, DNMBP, DTD1, SARS2, TNIK, PDLIM5, SRF, MAP2K5, SH3GL1P1, IL17D, WDR33, SYNE1, SLC35D4, SPTAN1, DUSP13B, JRK, NF2, DST, ABCB5, TUBA3D,
ATP9A, CLMN, KSR2, HDLBP, BACH2, RHBDL3, NT5C, CTSC, PKNOX2, FNDC3B, LOC100129034, ESS2, PLSCR4, LANCL2, ZNF589, DNAH6, PDAP1, RSU1, EDEM2, CAD, URB1-DT, MCPH1, SYN2, EPHB2, CACNA2D1,
TUBA1B, IVD, ESD, HMGA2, EXT2, SGSM2, EDNRA, FAHD2A, TRIM16, WFDC5, PCDH15, PVT1, KDELR2, GRM5, OPRK1, PGAP1, NOA1, C6orf120, HNF4A, KCNB2, RAN, NR2F2-AS1, DENND10, GUCA1B, TUBA3C,
AQP11, ACTB, ACAT1, DYM, COMMD1, ZNF703, RPL10L, TMLHE, PSMB6, POLR1HASP, TACO1, FAM87A, KHSRP, COL4A6, ANAPC7, CYP27A1, BAZ1B, NSFL1C, CCDC85A, SH2D5, ACVR1B, SETD3, COMMD6, ZBTB4, RBM17,
CPSF4, TIMM17A, CALU, IBA57, ZNF346, LYRM4, PTGDR, ABCA6, CCNB2, C21orf58, HEPACAM2, KIF24, CLDN19, NLRP1, EIF3L, DBF4B, PYCR1, FSTL1, CLNS1A, SRPK2, COMMD7, CD302, ATAD5, SLC43A2, FRMD5,
SLC20A2, ARHGEF39, DNASE1, FOXM1, SLC1A7, COMMD10, TCF3, TBX18, EIF4E2, GMPPB, IFT172, CLIC5, DRC3, LETM1, ASF1B, ERI2, THYN1, RPS6KC1, EXOSC2, ITGBL1, NDRG2, CHMP6, HAUS4, NAP1L1, KRT15,
STARD13, AP1S3, PER3, GSTA4, ATP5F1C, LEFTY2, PLA2G2A, DSTN, NUP62, DLEU2, LOC100507507, F2R, BBS9, HEMK1, HNRNPA3, PSMD2, EXOSC7, ANKRD36BP2, SULT1E1, MYO18B, NR6A1, DOCK10, FBXL2, SPATS2L, SYNJ2

Gene list: HHV8_72Hour-BEC_20080955_GSE16354
Study: GSE16354
Link: http://www.ncbi.nlm.nih.gov/geo/query/acc.cgi?acc=GSE16354
